Mebendazole_NCI-H1573
Homo sapiens, Harmonizome dataset Tahoe Therapeutics Tahoe 100M Perturbation Atlas

Mebendazole perturbation in NCI-H1573 cell line (Tahoe Therapeutics)

Set type: drug perturbation
Association: gene-drug perturbation associations by differential expression of gene following drug perturbation
Measurement: gene expression by RNA-seq

Increased expression (100):
- FTH1 (ferritin heavy chain 1)
- GAPDH (glyceraldehyde-3-phosphate dehydrogenase)
- MT2A (metallothionein 2A)
- TMSB10 (thymosin beta 10)
- PTMA (prothymosin alpha)
- RPS3 (ribosomal protein S3)
- MKI67 (marker of proliferation Ki-67)
- FAM13A (family with sequence similarity 13 member A)
- DDX17 (DEAD-box helicase 17)
- SEC61G (SEC61 translocon subunit gamma)
- ANKRD12 (ankyrin repeat domain 12)
- ACTG1 (actin gamma 1)
- RPL37A (ribosomal protein L37a)
- FTL (ferritin light chain)
- RPLP1 (ribosomal protein lateral stalk subunit P1)
- PLEC (plectin)
- SMAD3 (SMAD family member 3)
- SRRM2 (serine/arginine repetitive matrix 2)
- RPL35A (ribosomal protein L35a)
- HSP90B1 (heat shock protein 90 beta family member 1)
- CYP24A1 (cytochrome P450 family 24 subfamily A member 1)
- CALR (calreticulin)
- CAMTA1 (calmodulin binding transcription activator 1)
- B2M (beta-2-microglobulin)
- GNPDA1 (glucosamine-6-phosphate deaminase 1)
- RPL19 (ribosomal protein L19)
- RPS17 (ribosomal protein S17)
- TPT1 (tumor protein, translationally-controlled 1)
- EEF2 (eukaryotic translation elongation factor 2)
- EIF1 (eukaryotic translation initiation factor 1)
- RPL4 (ribosomal protein L4)
- CES1 (carboxylesterase 1)
- RPL12 (ribosomal protein L12)
- RPL31 (ribosomal protein L31)
- S100P (S100 calcium binding protein P)
- SF3A1 (splicing factor 3a subunit 1)
- HLA-B (major histocompatibility complex, class I, B)
- RPL11 (ribosomal protein L11)
- RPS19 (ribosomal protein S19)
- PRRC2C (proline rich coiled-coil 2C)
- RPL7A (ribosomal protein L7a)
- RPS29 (ribosomal protein S29)
- RPL23 (ribosomal protein L23)
- P4HA1 (prolyl 4-hydroxylase subunit alpha 1)
- NGLY1 (N-glycanase 1)
- MKNK2 (MAPK interacting serine/threonine kinase 2)
- ARGLU1 (arginine and glutamate rich 1)
- CPE (carboxypeptidase E)
- SDC4 (syndecan 4)
- CEMIP (cell migration inducing hyaluronidase 1)
- HOOK2 (hook microtubule tethering protein 2)
- EIF4B (eukaryotic translation initiation factor 4B)
- PKM (pyruvate kinase M1/2)
- PDE8A (phosphodiesterase 8A)
- RPL13A (ribosomal protein L13a)
- RPS8 (ribosomal protein S8)
- MYH9 (myosin heavy chain 9)
- KRT18 (keratin 18)
- TMEM45B (transmembrane protein 45B)
- RPL8 (ribosomal protein L8)
- ADM (adrenomedullin)
- RPL36 (ribosomal protein L36)
- EEF1D (eukaryotic translation elongation factor 1 delta)
- NFE2L1 (NFE2 like bZIP transcription factor 1)
- RPS6 (ribosomal protein S6)
- SLC25A37 (solute carrier family 25 member 37)
- CIB1 (calcium and integrin binding 1)
- WSB1 (WD repeat and SOCS box containing 1)
- RPS4X (ribosomal protein S4 X-linked)
- DSPP (dentin sialophosphoprotein)
- TNIP1 (TNFAIP3 interacting protein 1)
- ID1 (inhibitor of DNA binding 1)
- SEPTIN2 (septin 2)
- RNF213 (ring finger protein 213)
- UQCRB (ubiquinol-cytochrome c reductase binding protein)
- RPS23 (ribosomal protein S23)
- RPL7 (ribosomal protein L7)
- MAGEA4 (MAGE family member A4)
- RBM25 (RNA binding motif protein 25)
- RPS27 (ribosomal protein S27)
- S100A10 (S100 calcium binding protein A10)
- DDIT4 (DNA damage inducible transcript 4)
- DDX39B (DExD-box helicase 39B)
- TMED9 (transmembrane p24 trafficking protein 9)
- NTSR1 (neurotensin receptor 1)
- NACA (nascent polypeptide associated complex subunit alpha)
- NHSL3 (NHS like 3)
- RPL9 (ribosomal protein L9)
- SLC16A3 (solute carrier family 16 member 3)
- RPL30 (ribosomal protein L30)
- RPS25 (ribosomal protein S25)
- SLC38A1 (solute carrier family 38 member 1)
- LAMB3 (laminin subunit beta 3)
- VEGFA (vascular endothelial growth factor A)
- RPS12 (ribosomal protein S12)
- RPL5 (ribosomal protein L5)
- SERF2 (small EDRK-rich factor 2)
- PLAUR (plasminogen activator, urokinase receptor)
- EEF1G (eukaryotic translation elongation factor 1 gamma)
- CST3 (cystatin C)

Decreased expression (100):
ERO1A PHLDA1 ARIH1 SLTM SEMA3C JMJD1C NABP1 LMO7 CD55 SOD2 MCTP1 EGR1 CXCL8 TES INTS6 BLZF1 HSPA5 ELL2 SPAG9 LRP1B PDLIM5 VOPP1 ITGB1 SEC31A VMP1
PATJ HERC4 ERRFI1 EXT1 DTNA EFNA5 SRGAP1 TMTC2 PHLDB2 LRBA ABL2 TJP1 USP53 MYO1E ZSWIM6 RAB7A LPP TOP1 DENND4A NSUN6 GPRC5A GPC6 ARL5B HBP1 MYOF
TXNRD1 USP34 SCEL UVRAG ITGA2 HNRNPC EGFR HIVEP2 CCSER1 NFKBIZ SMG1 CCNL1 NF1 VCL BRIP1 CNOT1 SLC38A2 HOMER1 DSCAM NCOA7 BIRC6 NFKB1 ASPH ATP13A3 NAMPT
RTN4 RICTOR USP9X MACC1 AGAP1 PM20D1 SETX ARF4 FOXP1 AGO2 CEACAM6 ARID2 FRMD4B FBXO11 NPC1 TTC3 NR3C1 THSD4 GULP1 NBEAL1 RPS6KA3 BIRC3 NRIP1 PIK3R3 DHX36
